RPN2
Homo sapiens, CM4AI KOLF21J CRISPRi Gene Perturbation Atlas, Harmonizome

Up-regulated genes (221):
AADACL3, ABCA4, ACER2, ACOT12, ACSBG2, ADGRF3, ADGRF5, ADRB1, AHSG, ALDH1A2, ALDOB, ALPK2, APH1A, APLNR, APOL1, ARHGAP20, ARHGEF15, ARMC6, ARMC7, ASB14, ASIC4, ATP6V1G3, B3GNT9, BTN1A1, C6orf118,
C8orf58, C9orf57, CBFA2T3, CCDC172, CCNB3, CDH22, CEACAM8, CELA1, CFL1, CHADL, CHD5, CIMAP2, CLCN2, CLCNKB, CLRN1, CNDP1, CNTF, COX7A1, CPLANE2, CPZ, CRYGA, CST1, DCT, DENND2C, DHRS4L2,
DIAPH2, DKK1, DMRT1, DNAAF19, DNASE1L2, DOC2B, DSG1, DUSP8, DUXB, EIF3G, EIF3K, ELFN2, EMID1, EMILIN1, ENOPH1, EPHA10, FAM209A, FAM228A, FBXO43, FPR2, FRK, FSTL3, FXYD1, GBP3, GCM2,
GCNT3, GET4, GNGT2, GPC4, GPD1, GPR22, GPR26, GRIN3A, GRP, GSTT2, GTSF1, HES7, HMBOX1, HRG, HSP90AA1, HTR3B, HYAL3, ICAM4, IFITM10, IGSF6, IHO1, IL40, ISL2, ITGB1BP1, ITPRID1,
KCNRG, KDF1, KLF4, KLHL6, KLK12, KRT80, KRTAP5-11, LHFPL7, LILRB3, LRRN1, LY6G6C, LYPD5, MANSC4, MAPK11, MEN1, MEST, MFSD8, MICALL2, MICOS10-NBL1, MINAR1, MINAR2, MOV10L1, MYBPC1, MYF5, NEU4,
NFILZ, NKPD1, NOTUM, NPFFR1, NPSR1, OCM, OR2A2, OR2B6, OR4D9, OR56A4, OR5H6, OSBP, OTP, PCDHGB5, PCK1, PDE6G, PFN4, PGAM4, PIGK, PLEKHG1, PLEKHG7, PNMA1, POSTN, PPIL2, PPP1R14C,
PROC, PRR35, PSG3, PSMD7, PSORS1C1, PTGER2, PTGER4, PTGES3, PTPN7, RASL11A, RGS7, RHNO1, RHOJ, RIGI, RNF207, RPL21, RPS27L, RPS3A, RPS9, RTN4, SAP18, SCG2, SDR42E2, SEC61B, SEMG1,
SHISA3, SLC35B3, SLC39A4, SLC44A4, SLC46A2, SLITRK1, SMIM22, SMIM31, SOAT2, SPACA5, SPDYE2B, SPMIP9, STMN1, SUGCT, SYT9, TAF9B, TAS2R30, TBCA, TDRD1, TERT, TES, TEX52, TH, TLR8, TMBIM4,
TMEM176A, TMEM255A, TMEM272, TMEM275, TMPRSS11F, TMPRSS7, TNFRSF19, TNFRSF6B, TNFRSF9, TRIM63, TRNP1, TUBB1, UCP3, UPK3B, VSIG10, WEE2, WFDC6, ZC3H10, ZNF469, ZNF541, ZNF556
